Organism: Homo sapiens
Source: Harmonizome dataset Carcinogenome Chemical Perturbation Carcinogenicity Signatures
Set type: small molecule perturbation
Association: gene-small molecule perturbation associations by differential expression of gene following small molecule perturbation
Measurement: gene expression by L1000 assay

Increased expression (28):
CIAO3, CXCL2, MLLT11, NOL3, NUDT9, H2BC12, TIAM1, MAP7, STK10, CEP57, CYCS, ABCC5, SRC, AMDHD2, PPARG, RRAGA, CXCR4, EGF, E2F2, RPA3, PNKP, GNAI1, MKNK1, LARP7, RPP38,
YJU2B, SLCO4A1, POLE2

Decreased expression (32):
CCNB2, IARS2, TLR4, CCDC86, MAP4K4, PEG10, RFC2, GDF15, GNAS, HMGCS1, VAT1, ZW10, CNDP2, WASHC4, SLC7A5, IDH1, RPN1, SNX11, UGDH, CASP3, CDKN1B, LDHD, ISOC1, CEP112, PRPF19,
MVP, MRPS16, FIS1, LOC105379278, RTN3, ITGB5, JPT1

Gene set: CRCGN010_HEPG2_24H:J14
DMSO perturbation at 24 h in HEPG2 (Carcinogenome)
